Fluvoxamine_NCI-H23
Homo sapiens, Harmonizome dataset Tahoe Therapeutics Tahoe 100M Perturbation Atlas

Fluvoxamine perturbation in NCI-H23 cell line (Tahoe Therapeutics)

Set type: drug perturbation
Association: gene-drug perturbation associations by differential expression of gene following drug perturbation
Measurement: gene expression by RNA-seq

Increased expression (100):
TRIO, TXNRD1, EEF1A1, KPNA4, PCBP2, SFPQ, CRIM1, RTN4, RPL3, ZNF638, POLR2A, ZCCHC7, ATP11A, MSN, MARCHF4, IMMP2L, EEF2, RUSC2, PUM2, OGT, RAD51B, GRAMD1B, SMAD3, ANKRD36, RNF145,
FLNA, ETNK1, CCNL1, PLEC, KDM2A, PTEN, WNK1, SNRNP200, IQGAP3, COPA, XPO1, HNRNPU, CEP192, MNAT1, PABPC1, TMEM165, MYH9, HIVEP2, RNF38, CAMKMT, NCKAP1, SND1, NCAPD2, UBR4, PPME1,
DCAF8, COG5, EXT1, PNN, KMT2D, MED13L, VPS13B, ARID1A, PPP6R3, YAP1, PRRC2A, SRGAP1, ZNF292, NOTCH2, WDR43, CAMTA1, PFKP, AGAP1, ADAM17, SP3, KHDC4, FOXJ3, TAB2, ESYT2, PTPRF,
UBE2H, PPM1L, RRM2, ANKRD36B, HERC4, PRPF8, SLC4A7, SRSF11, KCMF1, WRN, DIDO1, CDYL, NUP153, PALS2, HNRNPA2B1, EXOC6B, USP24, ADAM9, PPP3R1, PPFIA1, BRD4, NUP155, NCOR2, MAT2A, PTK2

Decreased expression (100):
AKAP12, GAPDH, ITPR2, VIM, YBX3, PTMA, ACTG1, NCOA7, TMSB10, TPI1, TANC2, OSMR, SCD, IFI6, CAVIN1, HSP90B1, PHLDB2, PARP14, ERO1A, STC1, PDE4D, HLA-B, MTHFD1L, RPL26, TPM4,
PITPNC1, YWHAB, TM4SF1, RIMS2, RPS3, RYR3, HSPA5, PRH1, HMGA2, RPL12, IER3, TFPI, H1-0, RPS15, HSP90AA1, RPL11, MT2A, PDE10A, S100A10, CCND1, RPL37, KRT18, MYL12A, RPL37A, VCL,
RPS8, ITSN1, GNAS, RPL8, CUX1, BASP1, RPS27, RPS29, ITGA2, TPT1, AHNAK, RPLP1, RPS19, SSH2, AFF3, DNAJA1, ENO1, RPL32, RPL19, CANX, EIF1, BZW1, RPS21, YWHAE, MARCKS,
NAP1L1, RPLP2, ZNFX1, RPL36, KLF6, ARL6IP1, RPL35, CALR, BPTF, NLGN1, TRIM9, PYGL, RAB7A, RPL34, RPS27A, EIF4G3, EIF4A1, FTL, CACNA2D1, EIF2AK2, RASSF8, ZNF217, DEK, RPL35A, SLC25A37
